Gene list: BRD-K81365078_-666_HA1E_6.0_h_10.0_um
Species: Homo sapiens
Database: Harmonizome dataset LINCS L1000 CMAP Signatures of Differentially Expressed Genes for Small Molecules
Set type: small molecule perturbation
Association: gene-small molecule associations by differential expression of gene following small molecule perturbation
Measurement: gene expression by L1000 assay

Increased expression (38):
1060P11.3, AKR1B10, AKR1C1, AKR1C2, ALDH3A1, ALDH3A2, CA12, CAST, CLU, CSRP1, CXCL1, CXCL5, CXCL8, G6PD, GCLC, GRIA2, HMOX1, IL1RN, IMPA2, ITGA6, KLF4, KLK11, KRT6A, LCN2, MLLT11,
NDRG2, PACSIN2, PI3, RIT1, S100A12, S100A2, S100A9, SERPINB3, SFN, TRIM16, TSPAN7, TXNRD1, UGDH

Decreased expression (25):
MXRA5 CALR GADD45B TWIST1 CCNE2 DDX21 THBS1 DHRS2 PDCD4 MATN2 SPINK1 GPC3 CRABP1 DKK3 LAMP5 ALCAM CPE ADGRG6 COL11A1 ASS1 DARS1 POSTN SEC63 ARHGDIB IGL
